Organism: Homo sapiens
Source: Harmonizome dataset NIBR DRUG-seq U2OS MoA Box Gene Expression Profiles
Set type: drug perturbation
Association: gene-drug perturbation associations by differential expression of gene following drug perturbation
Measurement: gene expression by RNA-seq

Increased expression (38):
S100A6, CDPF1, TMEM258, NECTIN4, FAU, S100A11, RPS19, RPL35, S100A2, MT2A, UQCR11, C12orf57, RPL10A, LGALS3, RPS16, NDUFA11, RPL30, NENF, NDUFB11, NDUFB2, PFDN5, RPS7, DDTL, RPL36, TSTD1,
UXT, TOMM5, NTPCR, SNRPD2, SSR4, IFITM3, SNU13, SUGCT, S100P, TRIM43, NDUFB9, GDF15, BOLA2B

Decreased expression (7):
- DHRS2 (dehydrogenase/reductase 2)
- MCM3 (minichromosome maintenance complex component 3)
- HNRNPA2B1 (heterogeneous nuclear ribonucleoprotein A2/B1)
- TPM1 (tropomyosin 1)
- MCM6 (minichromosome maintenance complex component 6)
- XPO1 (exportin 1)
- PIF1 (PIF1 5'-to-3' DNA helicase)

Set: CA-68-KG29_0.01uM
Dose=0.01uM, 1-[(1S)-1-(chloromethyl)-5-hydroxy-1,2-dihydrobenzo[e]indol-3-yl]hexan-1-one, covalent inhibitor of ALDH1A1 targeting ALDH1A1 (Novartis, 71769973)
Link: https://pubchem.ncbi.nlm.nih.gov/compound/71769973
